Tetracycline (hydrochloride)_SW1417
Homo sapiens, Harmonizome dataset Tahoe Therapeutics Tahoe 100M Perturbation Atlas

Tetracycline (hydrochloride) perturbation in SW1417 cell line (Tahoe Therapeutics)

Set type: drug perturbation
Association: gene-drug perturbation associations by differential expression of gene following drug perturbation
Measurement: gene expression by RNA-seq

Increased expression (100):
- FTL (ferritin light chain)
- FTH1 (ferritin heavy chain 1)
- MGAT5 (alpha-1,6-mannosylglycoprotein 6-beta-N-acetylglucosaminyltransferase)
- MACC1 (MET transcriptional regulator MACC1)
- TXNIP (thioredoxin interacting protein)
- STAT1 (signal transducer and activator of transcription 1)
- RPS3 (ribosomal protein S3)
- EGR1 (early growth response 1)
- RPL12 (ribosomal protein L12)
- IMMP2L (inner mitochondrial membrane peptidase subunit 2)
- LDHA (lactate dehydrogenase A)
- SDK1 (sidekick cell adhesion molecule 1)
- RPL18 (ribosomal protein L18)
- B2M (beta-2-microglobulin)
- TBC1D5 (TBC1 domain family member 5)
- FOSL1 (FOS like 1, AP-1 transcription factor subunit)
- NDRG1 (N-myc downstream regulated 1)
- ESYT2 (extended synaptotagmin 2)
- MAML2 (mastermind like transcriptional coactivator 2)
- KRT19 (keratin 19)
- NFIA (nuclear factor I A)
- STC2 (stanniocalcin 2)
- KLF6 (KLF transcription factor 6)
- SRRM2 (serine/arginine repetitive matrix 2)
- KMT2C (lysine methyltransferase 2C)
- KDM7A (lysine demethylase 7A)
- RPLP0 (ribosomal protein lateral stalk subunit P0)
- EIF2S2 (eukaryotic translation initiation factor 2 subunit beta)
- TMEM41B (transmembrane protein 41B)
- SOX4 (SRY-box transcription factor 4)
- ZMYND8 (zinc finger MYND-type containing 8)
- ATP1A4 (ATPase Na+/K+ transporting subunit alpha 4)
- RPL36 (ribosomal protein L36)
- VIM (vimentin)
- AGAP1 (ArfGAP with GTPase domain, ankyrin repeat and PH domain 1)
- ARHGAP5 (Rho GTPase activating protein 5)
- EHBP1 (EH domain binding protein 1)
- PRELID2 (PRELI domain containing 2)
- PHC3 (polyhomeotic homolog 3)
- EIF3A (eukaryotic translation initiation factor 3 subunit A)
- EZR (ezrin)
- ZFP36L1 (ZFP36 like 1 zinc finger CCCH-type)
- P4HA1 (prolyl 4-hydroxylase subunit alpha 1)
- SEMA3B (semaphorin 3B)
- MYC (MYC proto-oncogene, bHLH transcription factor)
- LOC102724023 (glutamine amidotransferase class 1 domain containing 3B)
- RPS25 (ribosomal protein S25)
- EDN1 (endothelin 1)
- ID1 (inhibitor of DNA binding 1)
- UACA (uveal autoantigen with coiled-coil domains and ankyrin repeats)
- TOP2A (DNA topoisomerase II alpha)
- MKI67 (marker of proliferation Ki-67)
- KDELR1 (KDEL endoplasmic reticulum protein retention receptor 1)
- MT2A (metallothionein 2A)
- HKDC1 (hexokinase domain containing 1)
- TNPO3 (transportin 3)
- SBF2 (SET binding factor 2)
- FAT1 (FAT atypical cadherin 1)
- IER2 (immediate early response 2)
- GOLGA2 (golgin A2)
- RUNX1 (RUNX family transcription factor 1)
- IFITM1 (interferon induced transmembrane protein 1)
- DDIT4 (DNA damage inducible transcript 4)
- RPL37 (ribosomal protein L37)
- CENPF (centromere protein F)
- ANXA3 (annexin A3)
- WSB1 (WD repeat and SOCS box containing 1)
- GFPT1 (glutamine--fructose-6-phosphate transaminase 1)
- IRF2BP2 (interferon regulatory factor 2 binding protein 2)
- DDIT3 (DNA damage inducible transcript 3)
- ADM (adrenomedullin)
- MAP4 (microtubule associated protein 4)
- PTPN12 (protein tyrosine phosphatase non-receptor type 12)
- PKP4 (plakophilin 4)
- TRIO (trio Rho guanine nucleotide exchange factor)
- ARFGEF1 (ARF guanine nucleotide exchange factor 1)
- RPL31 (ribosomal protein L31)
- CERS6 (ceramide synthase 6)
- PLAUR (plasminogen activator, urokinase receptor)
- DLG1 (discs large MAGUK scaffold protein 1)
- ZBTB20 (zinc finger and BTB domain containing 20)
- RAB6A (RAB6A, member RAS oncogene family)
- HIBADH (3-hydroxyisobutyrate dehydrogenase)
- FRMD5 (FERM domain containing 5)
- CTDSPL (CTD small phosphatase like)
- HYOU1 (hypoxia up-regulated 1)
- MIS18BP1 (MIS18 binding protein 1)
- RPLP1 (ribosomal protein lateral stalk subunit P1)
- RNASEH2A (ribonuclease H2 subunit A)
- RPS6 (ribosomal protein S6)
- GTF2IRD1 (GTF2I repeat domain containing 1)
- CLDN4 (claudin 4)
- NHSL1 (NHS like 1)
- EPB41L1 (erythrocyte membrane protein band 4.1 like 1)
- NIPSNAP2 (nipsnap homolog 2)
- S100A11 (S100 calcium binding protein A11)
- SCFD1 (sec1 family domain containing 1)
- CMTM8 (CKLF like MARVEL transmembrane domain containing 8)
- SYNE2 (spectrin repeat containing nuclear envelope protein 2)
- RPLP2 (ribosomal protein lateral stalk subunit P2)

Decreased expression (100):
UBC, PTMA, KRT8, PABPC1, GAPDH, HNRNPA2B1, MKLN1, ACTN4, RBM39, AHNAK, EPS8, CTNNB1, IFRD1, ABTB2, HSP90AB1, GLS2, CTNNA1, NCOA3, TOP1, CCND1, DCBLD2, ACTG1, B4GALT5, HSPA5, PCBP2,
GNAS, ZNF207, RPS27A, RALY, S100A10, DNAJC5, EIF4A2, NAMPT, NPM1, RHEB, ZFAND3, FXR1, ELF3, ARIH1, CANX, PUM2, TMSB4X, MEF2A, POTEF, CAPZA2, HNRNPU, RAB1A, ANXA2, TRA2A, NCKAP1,
LUC7L3, MATR3, AKAP13, SPAG9, EEF2, PPP1R15A, FUS, SMURF2, TBL1XR1, CNOT4, ZNF292, ANKRD17, YAP1, KMT2E, RCOR1, SET, EMP1, ARFGEF2, ITCH, RAB7A, USP15, EIF3H, RAB10, CTNND1, HNRNPA1,
PSMD14, SDC4, EPB41L2, DDX5, CD2AP, STAU1, FAM3C, ARL6IP1, OLA1, KDM3A, CALM2, EPB41L5, MED13, ANKRD11, ARHGAP12, PERP, EIF4A1, RPL8, RHOA, RPL14, MYO5B, DYRK1A, JMJD1C, DIAPH1, TMEM123
